# flunixin-3411

Organism: Homo sapiens
Source: Harmonizome dataset CMAP Signatures of Differentially Expressed Genes for Small Molecules
Set type: small molecule perturbation
Association: gene-small molecule associations by differential expression of gene following small molecule perturbation
Measurement: gene expression by microarray

Increased expression (100):
- ABCA12 (ATP binding cassette subfamily A member 12)
- ACTA1 (actin alpha 1, skeletal muscle)
- ALDH4A1 (aldehyde dehydrogenase 4 family member A1)
- AP1S1 (adaptor related protein complex 1 subunit sigma 1)
- APOLD1 (apolipoprotein L domain containing 1)
- APOM (apolipoprotein M)
- ATF6 (activating transcription factor 6)
- CCNO (cyclin O)
- CRLF2 (cytokine receptor like factor 2)
- CSF1 (colony stimulating factor 1)
- CXCR2 (C-X-C motif chemokine receptor 2)
- DAPK3 (death associated protein kinase 3)
- DYNC1LI2 (dynein cytoplasmic 1 light intermediate chain 2)
- DZANK1 (double zinc ribbon and ankyrin repeat domains 1)
- EDA (ectodysplasin A)
- EML1 (EMAP like 1)
- ENPP4 (ectonucleotide pyrophosphatase/phosphodiesterase 4)
- ERCC2 (ERCC excision repair 2, TFIIH core complex helicase subunit)
- FASTKD2 (FASTK mitochondrial RNA regulator 2)
- FKBP5 (FKBP prolyl isomerase 5)
- FMOD (fibromodulin)
- FSCN3 (fascin actin-bundling protein 3)
- G3BP1 (G3BP stress granule assembly factor 1)
- GASK1B (golgi associated kinase 1B)
- GM2A (ganglioside GM2 activator)
- GPR143 (G protein-coupled receptor 143)
- GSN (gelsolin)
- HAUS5 (HAUS augmin like complex subunit 5)
- HERC3 (HECT and RLD domain containing E3 ubiquitin protein ligase 3)
- HR (HR lysine demethylase and nuclear receptor corepressor)
- HS6ST1 (heparan sulfate 6-O-sulfotransferase 1)
- HSD17B14 (hydroxysteroid 17-beta dehydrogenase 14)
- IDI2-AS1 (IDI2 antisense RNA 1)
- IFNA17 (interferon alpha 17)
- IFT140 (intraflagellar transport 140)
- IL11 (interleukin 11)
- IL2RG (interleukin 2 receptor subunit gamma)
- INPP1 (inositol polyphosphate-1-phosphatase)
- IQCE (IQ motif containing E)
- IRF5 (interferon regulatory factor 5)
- ITIH2 (inter-alpha-trypsin inhibitor heavy chain 2)
- JPT2 (Jupiter microtubule associated homolog 2)
- KCNK10 (potassium two pore domain channel subfamily K member 10)
- KRT6B (keratin 6B)
- LAMP3 (lysosome associated membrane protein 3)
- LILRB3 (leukocyte immunoglobulin like receptor B3)
- LIME1 (Lck interacting transmembrane adaptor 1)
- LRRC14 (leucine rich repeat containing 14)
- MAP1A (microtubule associated protein 1A)
- MAPK8IP1 (mitogen-activated protein kinase 8 interacting protein 1)
- MAPKAPK2 (MAPK activated protein kinase 2)
- MARK4 (microtubule affinity regulating kinase 4)
- MFAP2 (microfibril associated protein 2)
- MFGE8 (milk fat globule EGF and factor V/VIII domain containing)
- MYH14 (myosin heavy chain 14)
- MYL4 (myosin light chain 4)
- NEBL (nebulette)
- NNMT (nicotinamide N-methyltransferase)
- NR6A1 (nuclear receptor subfamily 6 group A member 1)
- PDK4 (pyruvate dehydrogenase kinase 4)
- PHLDB1 (pleckstrin homology like domain family B member 1)
- PIP5K1A (phosphatidylinositol-4-phosphate 5-kinase type 1 alpha)
- PLEKHO2 (pleckstrin homology domain containing O2)
- POPDC3 (popeye domain cAMP effector 3)
- PTP4A3 (protein tyrosine phosphatase 4A3)
- PTPN21 (protein tyrosine phosphatase non-receptor type 21)
- RAB6A (RAB6A, member RAS oncogene family)
- RAB6B (RAB6B, member RAS oncogene family)
- RAD52 (RAD52 DNA repair protein)
- RALGAPA1 (Ral GTPase activating protein catalytic subunit alpha 1)
- RCAN1 (regulator of calcineurin 1)
- REPS1 (RALBP1 associated Eps domain containing 1)
- RGS12 (regulator of G protein signaling 12)
- RNF170 (ring finger protein 170)
- RPL10L (ribosomal protein L10 like)
- RPL7 (ribosomal protein L7)
- SLC25A40 (solute carrier family 25 member 40)
- SLC35E2A (solute carrier family 35 member E2A (pseudogene))
- SMIM14 (small integral membrane protein 14)
- SORBS3 (sorbin and SH3 domain containing 3)
- SRPX (sushi repeat containing protein X-linked)
- SVIL (supervillin)
- SYCP2 (synaptonemal complex protein 2)
- TAOK2 (TAO kinase 2)
- TBX19 (T-box transcription factor 19)
- TDRKH (tudor and KH domain containing)
- TMEM53 (transmembrane protein 53)
- TMPRSS3 (transmembrane serine protease 3)
- TRIM3 (tripartite motif containing 3)
- TRPC1 (transient receptor potential cation channel subfamily C member 1)
- TTC38 (tetratricopeptide repeat domain 38)
- ULBP2 (UL16 binding protein 2)
- UTP25 (UTP25 small subunit processome component)
- WDR1 (WD repeat domain 1)
- XRCC4 (X-ray repair cross complementing 4)
- ZBTB44 (zinc finger and BTB domain containing 44)
- ZDHHC14 (zDHHC palmitoyltransferase 14)
- ZFTRAF1 (zinc finger TRAF-type and ring finger containing 1)
- ZNF10 (zinc finger protein 10)
- ZNF428 (zinc finger protein 428)

Decreased expression (99):
OGDH, WDCP, SLC36A1, ZBTB3, MARF1, FKBP14, PPP1R13L, KLHL36, MED9, EIF2S3, GTF3C5, PLD3, MATCAP2, FAM222B, RPS17P5, LARS1, PRPH, DET1, CSTA, GRAMD4, GINS4, MAP3K2, LRIG1, EXOC3, PBLD,
CRY1, SLC4A1AP, KRI1, LMNB2, ELOVL4, ANKFY1, GPR87, IFT70A, ZCWPW1, ZNF652, TRMT2B, NDRG1, HAUS6, XPNPEP3, POR, IMPACT, CEP131, GNL3LP1, CORO1A, KIF3A, SNAPC1, CDK3, LRP5L, FHOD1, IL17RA,
SLC9A2, ATAD5, PTDSS2, VPS39, NBEAL2, XRCC2, THNSL1, FBXW12, PPP4R3B, PLEKHM2, MBOAT7, DNAJC3, ADRA2C, RNF126P1, WDR76, SUN2, IFT22, BTF3P12, GTF2H3, GUSBP3, CCNT1, EPPK1, LYPD1, IMPDH1, ZNF91,
KREMEN2, ZNF778, FBXL2, PSME3IP1, RBM38, AXIN1, ZNF623, ATG2A, SYT17, PIK3R2, TAF1A, GPRASP1, TRPC4AP, LOC730101, CIC, PALS1, HIRA, CHKB, CHST7, CPPED1, SOWAHC, SSR3, RFWD3, ATF7IP2
